Gene set: Rev-Erbα Influences Localization Glucocorticoid GSE79087 1
Species: Mus musculus
Database: Enrichr library RNAseq Automatic GEO Signatures Mouse
Study: GSE79087
Set type: genes differentially expressed between conditions of a GEO RNA-seq study

Up-regulated or higher (248):
1700123O20Rik, Aadac, Aadat, Abce1, Abcg2, AC245272.1, Acnat2, Adh6-ps1, Adtrp, Akr1b8, Aldh16a1, Alkbh8, Ank2, Ankrd23, Anxa5, Ap5m1, Apex1, Apoa1, Apoc3, Apoc4, Arhgap10, Arhgef19, Asap2, Asb16, Asic1,
Aspdh, Atad5, Aurka, B2m, Bhmt1b, C9, Ca14, Ca5a, Ca5b, Camk2d, Carmil1, Cars2, Cbs, Ccl25, Ccni, Ccser2, Cdc45, Cela1, Chaf1a, Chek1, Chic1, Cisd2, Clcn4, Cops7a, Coq5,
Cpxm1, Crispld2, Crtc3, Cyp2c37, Cyp2c50, Cyp2c54, Cyp2c55, Cyp2c70, Cyp3a25, Cyp3a57, Cyp3a59, D16Ertd472e, D3Ertd751e, Dbi, Ddx52, Degs1l, Dera, Dmgdh, Dmxl1, Dmxl2, Dntt, Dpy19l3, Dstyk, Dus3l, E030018B13Rik,
E2f1, Ei24, Elp1, Emp1, Enpp4, Ephx1, Eprs1, Etfdh, Exoc5, Fam120c, Fam98a, Fbxo40, Fgf2, Fhit, G3bp2, Gm14292, Gm14295, Gm16867, Gm3375, Gm5970, Gm8494, Gm9531, Gm9742, Gosr2, Gpd1,
Gprasp1, Gstm1, Gstm2, Gstm3, Gstm4, Gstm6, Gstm7, Gstp1, Gstp2, Hao1, Hmmr, Hook1, Ifi213, Ifi27, Ifi35, Igf1, Igsf11, Itga6, Itih1, Itih2, Kdm4a, Kif11, Kif22, Kynu, Lcor,
Lgals8, Lgals9, Loxl4, Lrp2, Lrp5, Mad2l1, Manba, Map7, Mbl1, Mbtps2, Mcm4, Mcm5, Mcm6, Mcm7, Mcur1, Mettl18, Mettl28, Mims2, Mki67, Mme, Mrps10, Mup12, Myef2, Nav2, Ncam2,
Ncapd2, Ndrg1, Nhp2, Nle1, Npnt, Cnp, Ntrk2, Nup62cl, Nvl, Odc1, Ogfrl1, Id3, Pacc1, Pag1, Pard3b, Parp11, Pcca, Pggt1b, Phlda3, Phldb3, Pign, Pik3c2g, Pik3r3, Pim1, Pink1,
Plac9, Plekha1, Plekhh1, Plscr2, Pnp2, Pnpla7, Pole, Ppef1, Ppip5k2, Prmt6, Prob1, Pyroxd2, Rapgefl1, Rbbp8, Rhno1, Rnase2a, Rnf144a, Rpa1, Rpf2, Rpl34, Rtn4rl1, Rtraf, Sdr9c7, Sec11c, Selenow,
Serpina12, Serpina3k, Serpina9, Sgsm2, Sh3pxd2a, Slc12a2, Slc13a2, Slc1a4, Slc26a10, Smagp, Sms, Snhg11, Sox13, Sox9, Spag5, Spast, Spata24, Ston2, Sycp1, Tdg, Tdrd3, Thbs2, Tmem19, Tmem254, Tmem263,
Tnks, Topbp1, Tpx2, Treh, Trem2, Trim44, Tsc22d1, Tti1, Tusc3, Ube2u, Ugdh, Ugt2a3, Ugt2b5, Usp6nl, Vtcn1, Wdr90, Xrcc2, Zfp109, Zfp324, Zfp39, Zfp810, Zfp9, Znrf2

Down-regulated or lower (250):
2210016L21Rik, 2610524H06Rik, 2610528J11Rik, 4930523C07Rik, Abca8a, Abca9, Acad12, Ackr1, Acvr2b, Adamdec1, Adamts7, Adarb2, Adprm, Ak4, Amigo2, Arhgap27, Arhgap6, Arhgdia, Arhgdib, Arhgef6, Arrdc4, Arsk, B4galt5, Baiap2l1, BC023829,
BC025920, BC048546, Bcl2, Bcl7a, Bid, Birc3, Btla, Cage1, Calhm6, Cd300lg, Cd34, Cd84, Cdc42ep4, Cdh1, Cers4, Cfap100, Chd2, Chic2, Clec2h, Clec7a, Clu, Cnmd, Cntf, Col5a2, Cradd,
Cry2, Csf3r, Csrp2, Ctdsp2, Ctse, Cxcl9, Cyp2c38, Cyp2c39, Cys1, D130043K22Rik, Daam1, Dclk3, Dcps, Ddx59, Dhrs7, Dixdc1, Dnd1, Dsg1c, Eef2k, Eif4ebp2, Eng, Enho, Epas1, Erbb3, Erln,
Ezh1, F11r, F7, F830016B08Rik, Fam234b, Fbxl12, Fmnl1, Fmo4, Fnip2, Foxk1, Fzd1, G430049J08Rik, Gbp2b, Gdpd1, Gigyf1, Glrx, Gm20458, Gm3650, Gm37601, Gm37988, Gm38356, Gm4045, Gm42715, Gm5900, Gm6123,
Gm8956, Grpel2, Hmcn1, Hmg20a, Homer2, Hpgd, Htr1d, Ier2, Igf1r, Igsf23, Iigp1c, Il17rb, Il2rg, Inpp4a, Irf1, Irf2, Itgal, Itgam, Jmy, Josd1, Kbtbd11, Klhdc4, Klrk1, Kmt2d, Kng2,
Kyat3, Lmo7, Lpin2, Lrat, Lsr, Lst1, Maff, Maml1, Map2k3, Mapt, Marveld1, Mindy4, Mknk2, Msl1, Mtss2, Mug2, Mug7-ps, Nfkbia, Ntn4, Ocln, P2ry1, Pctp, Pde4c, Pdk2, Pdlim7,
Pear1, Pex6, Piezo2, Pigb, Plce1, Plekhf1, Plekhg2, Plekhg3, Plekhm1, Pm20d1, Pnldc1, Ppargc1a, Psg16, Ptgds, Ptp4a1, Ptpn3, Ptpn7, Qpct, Rab17, Rapgef2, Rarres2, Rbfox2, Ren1, Rgs4, Rhobtb1,
Rnf186, Rnf220, Robo1, RP23-281F13.1, Rpap3, Rpl34-ps1, Rps27, Rps27a-ps3, Saa4, Sall1, Samd14, Samd8, Sash1, Sema4d, Serpina7, Slamf6, Slc12a7, Slc15a4, Slc16a11, Slc16a13, Slc16a5, Slc16a7, Slc27a1, Slc2a4rg-ps, Slc31a2,
Slc36a1, Slc6a8, Slfn8, Slx1b, Smad7, Smarce1, Smim1, Sorl1, Spag9, Spopl, Spry4, Srrd, Sspo, Stk11, Sult1a1, Tbc1d1, Tcp11l1, Tgm1, Thra, Tmem132e, Tmem184a, Tmem220, Tmem25, Tmem51, Tmem94,
Tnfrsf19, Tnfsfm13, Tox, Trim80, Trpc3, Tstd1, Ttc6, Tut4, Unc45b, Usf2, Vamp5, Vegfc, Vipr1, Vnn1, Wdfy1, Wdr72, Wipf2, Zbtb44, Zbtb45, Zc3hav1l, Zfp36l2, Zfp467, Zfp488, Zfp579, Zfp827
